# LJP006 HT29 24H-nintedanib-10

Organism: Homo sapiens
Source: Enrichr library LINCS L1000 Chem Pert
Set type: genes differentially expressed after treatment with a drug or compound
Resource: https://clue.io/

Up-regulated or higher (126):
- AAMDC (adipogenesis associated Mth938 domain containing)
- ABCC3 (ATP binding cassette subfamily C member 3)
- ABCG1 (ATP binding cassette subfamily G member 1)
- ACSL1 (acyl-CoA synthetase long chain family member 1)
- AHNAK2 (AHNAK nucleoprotein 2)
- AKR1C3 (aldo-keto reductase family 1 member C3)
- ALDH1A1 (aldehyde dehydrogenase 1 family member A1)
- ALDOC (aldolase, fructose-bisphosphate C)
- ANPEP (alanyl aminopeptidase, membrane)
- ANXA4 (annexin A4)
- ARL6IP5 (ARF like GTPase 6 interacting protein 5)
- ASAP2 (ArfGAP with SH3 domain, ankyrin repeat and PH domain 2)
- ASPH (aspartate beta-hydroxylase)
- ATP6V0E2 (ATPase H+ transporting V0 subunit e2)
- ATP9A (ATPase phospholipid transporting 9A)
- BLVRA (biliverdin reductase A)
- C1orf115 (chromosome 1 open reading frame 115)
- C1RL (complement C1r subcomponent like)
- CAPG (capping actin protein, gelsolin like)
- CASP7 (caspase 7)
- CD99 (CD99 molecule (Xg blood group))
- CDKN1A (cyclin dependent kinase inhibitor 1A)
- CRIP1 (cysteine rich protein 1)
- CSTB (cystatin B)
- CTSA (cathepsin A)
- CTSB (cathepsin B)
- CTSL (cathepsin L)
- CXCL2 (C-X-C motif chemokine ligand 2)
- CYFIP2 (cytoplasmic FMR1 interacting protein 2)
- DAB2 (DAB adaptor protein 2)
- DRAM1 (DNA damage regulated autophagy modulator 1)
- DUSP10 (dual specificity phosphatase 10)
- DYNLRB1 (dynein light chain roadblock-type 1)
- EFNA1 (ephrin A1)
- EMX2 (empty spiracles homeobox 2)
- ENO2 (enolase 2)
- F13A1 (coagulation factor XIII A chain)
- F2RL1 (F2R like trypsin receptor 1)
- FADS2 (fatty acid desaturase 2)
- FCGBP (Fc gamma binding protein)
- FOXO4 (forkhead box O4)
- FZD6 (frizzled class receptor 6)
- GAS6 (growth arrest specific 6)
- GDF15 (growth differentiation factor 15)
- GLRX (glutaredoxin)
- GNB5 (G protein subunit beta 5)
- GPR137B (G protein-coupled receptor 137B)
- HLA-B (major histocompatibility complex, class I, B)
- HLA-E (major histocompatibility complex, class I, E)
- HMGCS1 (3-hydroxy-3-methylglutaryl-CoA synthase 1)
- HMOX1 (heme oxygenase 1)
- IFI27 (interferon alpha inducible protein 27)
- IGFBP3 (insulin like growth factor binding protein 3)
- INSIG1 (insulin induced gene 1)
- ITGB2 (integrin subunit beta 2)
- KLF6 (KLF transcription factor 6)
- LAPTM4B (lysosomal protein transmembrane 4 beta)
- LGALS1 (galectin 1)
- LGALS3 (galectin 3)
- LIPA (lipase A, lysosomal acid type)
- MACF1 (microtubule actin crosslinking factor 1)
- MAFF (MAF bZIP transcription factor F)
- MGLL (monoglyceride lipase)
- MGST3 (microsomal glutathione S-transferase 3)
- MID1 (midline 1)
- MSN (moesin)
- MSX1 (msh homeobox 1)
- MTMR11 (myotubularin related protein 11)
- MVP (major vault protein)
- NFIB (nuclear factor I B)
- NIPSNAP1 (nipsnap homolog 1)
- NNMT (nicotinamide N-methyltransferase)
- NPC2 (NPC intracellular cholesterol transporter 2)
- NQO1 (NAD(P)H quinone dehydrogenase 1)
- NRCAM (neuronal cell adhesion molecule)
- NUPR1 (nuclear protein 1, transcriptional regulator)
- OPTN (optineurin)
- ORAI3 (ORAI calcium release-activated calcium modulator 3)
- P2RX4 (purinergic receptor P2X 4)
- PALLD (palladin, cytoskeletal associated protein)
- PCGF2 (polycomb group ring finger 2)
- PDZK1IP1 (PDZK1 interacting protein 1)
- PERP (p53 apoptosis effector related to PMP22)
- PGM1 (phosphoglucomutase 1)
- PHYH (phytanoyl-CoA 2-hydroxylase)
- PRAF2 (PRA1 domain family member 2)
- PROM1 (prominin 1)
- PSMB8 (proteasome 20S subunit beta 8)
- RAB29 (RAB29, member RAS oncogene family)
- RAB4A (RAB4A, member RAS oncogene family)
- RABAC1 (Rab acceptor 1)
- RAP1GAP (RAP1 GTPase activating protein)
- RARRES1 (retinoic acid receptor responder 1)
- RHOBTB1 (Rho related BTB domain containing 1)
- RHOC (ras homolog family member C)
- RNASE4 (ribonuclease A family member 4)
- SAT1 (spermidine/spermine N1-acetyltransferase 1)
- SCD (stearoyl-CoA desaturase)
- SDCBP (syndecan binding protein)
- SEL1L3 (SEL1L family member 3)
- SELENOP (selenoprotein P)
- SHFL (shiftless antiviral inhibitor of ribosomal frameshifting)
- SLC1A1 (solute carrier family 1 member 1)
- SLC2A10 (solute carrier family 2 member 10)
- SLC2A6 (solute carrier family 2 member 6)
- SLC4A4 (solute carrier family 4 member 4)
- SLC67A1 (solute carrier family 67 member 1)
- SOD2 (superoxide dismutase 2)
- SOX4 (SRY-box transcription factor 4)
- SPINK1 (serine peptidase inhibitor Kazal type 1)
- SQSTM1 (sequestosome 1)
- STXBP1 (syntaxin binding protein 1)
- SULT1C2 (sulfotransferase family 1C member 2)
- TACSTD2 (tumor associated calcium signal transducer 2)
- TFF3 (trefoil factor 3)
- TFPI (tissue factor pathway inhibitor)
- TNFRSF1A (TNF receptor superfamily member 1A)
- TNFSF10 (TNF superfamily member 10)
- TNNT1 (troponin T1, slow skeletal type)
- TPP1 (tripeptidyl peptidase 1)
- TRAPPC6A (trafficking protein particle complex subunit 6A)
- TSPAN1 (tetraspanin 1)
- TUBA1A (tubulin alpha 1a)
- WFDC2 (WAP four-disulfide core domain 2)
- WIPI1 (WD repeat domain, phosphoinositide interacting 1)
- WLS (Wnt ligand secretion mediator)

Down-regulated or lower (93):
PARP2, NOP56, UCHL5, CEP57, COL5A1, MCM4, DKC1, ODC1, CDC25A, LUM, CKS2, CPE, LPL, HMGB2, EREG, IFRD2, ADI1, GINS2, DLK1, UBE2C, IGL, MLH1, IGKV1-5, NVL, GAL,
SLIT2, COBLL1, NME1, RFC3, IGHM, CTNNAL1, SRSF7, TFPI2, MPO, H4C3, RRP12, CREB1, CD200, DEFA4, SUV39H1, CCND2, JCHAIN, ZWINT, POLR3K, RAN, RANBP1, TXNDC9, SRM, BRCA1, FOSL1,
GINS1, DICER1, PCNA, PPIF, CCN3, DPH2, RFC5, MCM2, TFAM, TNFRSF17, POLE3, PRPF4, MSH2, RGS5, CDK1, DTL, NOLC1, EGR2, FEN1, VRK1, HLA-DQA1, SCG2, YKT6, CKS1B, MAD2L1,
CHEK2, RRM2, ASPN, LTF, IGKC, EIF5A, MYCBP, COL6A2, PPAT, CENPU, DBF4, CRABP1, CSE1L, HLA-DQB1, NAT1, SLC5A6, MCM10, CCNA2
